Gene list: CPC019 HEPG2 6H-BRD-K51189903-10.0
Species: Homo sapiens
Database: Enrichr library LINCS L1000 Chem Pert
Set type: genes differentially expressed after treatment with a drug or compound
Resource: https://clue.io/

Up-regulated or higher (48):
AAK1 DDX17 OXA1L LST1 TBC1D31 DLGAP2 AP1S2 ARID1A ADH5 HTR3A ALDOB NPM1 HSPH1 DHRS12 GRK6 CTTN ZWILCH NPY4R WASHC3 APOE DENND5B DDX19A IFNA2 BRD3OS DOC2A
MELK GABBR2 NMT1 TGM2 GOLGA2 ADAMTS8 GPR135 INHBE HMBS EIF4B CIB2 DNTTIP2 ITGB5 ATN1 C5 CLCN7 ATG12 PRLH CLTA CHST10 ANXA11 ANK2 LIPA

Down-regulated or lower (33):
UBR5 FOXG1 ACSBG1 ADAP1 NBR1 LDB3 CYLD NR0B2 CEBPD CTRL HTR5A MAPKBP1 MEIS3P1 HNRNPH2 DHRS9 BCKDHB ADM MAP2K2 NR0B1 NIPSNAP1 FKBP1A FBLN1 MT1G MTMR7 ASIC2
ILK NCR3 GRM1 PPIL2 DENR PPWD1 ANKRA2 ATP8B2
